Gene list: CPC006 MDST8 6H-BRD-K52075040-44.4
Species: Homo sapiens
Database: Enrichr library LINCS L1000 Chem Pert
Set type: genes differentially expressed after treatment with a drug or compound
Resource: https://clue.io/

Up-regulated or higher (63):
GRB7, ADCY9, CORO1A, HNF4A, PODXL, PHGDH, CEP76, ZNHIT3, XK, RETREG2, RFX1, ERG, CRB1, TADA3, AKAP8L, TGM2, ANXA2P1, NPHP4, PKP3, ANXA2P2, CLEC16A, PAGR1, RIMS2, PRDM16, IRS4,
CEP135, ACO2, CH25H, AKAP9, LMX1B, ATP2C1, ZNHIT6, AMZ2, ZNF79, COPS7A, PTK2B, AGK, GABRP, TG, DLGAP4, MELK, IGHM, EDA, NUDT7, GEMIN4, ATP2B2, LONP2, FZD2, HSP90B1, CASC3,
CGREF1, SLC30A10, ZNF787, HSPH1, DICER1, NCAPD2, GLRX, STK38, ZNHIT2, ZNF783, HEATR1, RPAIN, C5

Down-regulated or lower (83):
- AAK1 (AP2 associated kinase 1)
- ABCA5 (ATP binding cassette subfamily A member 5)
- ABCA6 (ATP binding cassette subfamily A member 6)
- ADAM28 (ADAM metallopeptidase domain 28)
- ALOX5AP (arachidonate 5-lipoxygenase activating protein)
- APMAP (adipocyte plasma membrane associated protein)
- ARHGAP33 (Rho GTPase activating protein 33)
- ARID5B (AT-rich interaction domain 5B)
- ARL4A (ARF like GTPase 4A)
- ASAH1 (N-acylsphingosine amidohydrolase 1)
- ATF1 (activating transcription factor 1)
- ATP2B3 (ATPase plasma membrane Ca2+ transporting 3)
- BBS4 (Bardet-Biedl syndrome 4)
- BCAT1 (branched chain amino acid transaminase 1)
- BHLHE40 (basic helix-loop-helix family member e40)
- C2CD2 (C2 calcium dependent domain containing 2)
- CARMIL1 (capping protein regulator and myosin 1 linker 1)
- CASP2 (caspase 2)
- CDC14B (cell division cycle 14B)
- CDC42BPA (CDC42 binding protein kinase alpha)
- CENPS (centromere protein S)
- CLDN7 (claudin 7)
- CLEC7A (C-type lectin domain containing 7A)
- CLINT1 (clathrin interactor 1)
- COG7 (component of oligomeric golgi complex 7)
- COL4A3 (collagen type IV alpha 3 chain)
- COPE (coat protein complex I subunit epsilon)
- COX7C (cytochrome c oxidase subunit 7C)
- CPA2 (carboxypeptidase A2)
- CPNE6 (copine 6)
- DDAH1 (dimethylarginine dimethylaminohydrolase 1)
- DLEC1 (DLEC1 cilia and flagella associated protein)
- DNAL4 (dynein axonemal light chain 4)
- DNTTIP2 (deoxynucleotidyltransferase terminal interacting protein 2)
- EIF3M (eukaryotic translation initiation factor 3 subunit M)
- EIF5A (eukaryotic translation initiation factor 5A)
- EIF5B (eukaryotic translation initiation factor 5B)
- ENPP1 (ectonucleotide pyrophosphatase/phosphodiesterase 1)
- EPS8 (EGFR pathway substrate 8, signaling adaptor)
- ERVMER34-1 (endogenous retrovirus group MER34 member 1, envelope)
- FAM234B (family with sequence similarity 234 member B)
- FBXO5 (F-box protein 5)
- FOXI1 (forkhead box I1)
- G3BP1 (G3BP stress granule assembly factor 1)
- GP2 (glycoprotein 2)
- GUF1 (GTP binding elongation factor GUF1)
- HBB (hemoglobin subunit beta)
- HCN2 (hyperpolarization activated cyclic nucleotide gated potassium and sodium channel 2)
- HLA-DRA (major histocompatibility complex, class II, DR alpha)
- HNRNPH3 (heterogeneous nuclear ribonucleoprotein H3)
- HTRA1 (HtrA serine peptidase 1)
- IDH3G (isocitrate dehydrogenase (NAD(+)) 3 non-catalytic subunit gamma)
- IFNA2 (interferon alpha 2)
- IL16 (interleukin 16)
- KDM4B (lysine demethylase 4B)
- LAMB4 (laminin subunit beta 4)
- LSM14A (LSM14A mRNA processing body assembly factor)
- MBOAT7 (membrane bound acylglycerophosphatidylinositol O-acyltransferase MBOAT7)
- NCK2 (NCK adaptor protein 2)
- NIPSNAP1 (nipsnap homolog 1)
- NOSIP (nitric oxide synthase interacting protein)
- NPBWR2 (neuropeptides B and W receptor 2)
- NTRK2 (neurotrophic receptor tyrosine kinase 2)
- NUCB1 (nucleobindin 1)
- OPRM1 (opioid receptor mu 1)
- PMP22 (peripheral myelin protein 22)
- PMS2P5 (PMS1 homolog 2, mismatch repair system component pseudogene 5)
- PYY (peptide YY)
- RB1 (RB transcriptional corepressor 1)
- REX1BD (required for excision 1-B domain containing)
- RREB1 (ras responsive element binding protein 1)
- SLC26A1 (solute carrier family 26 member 1)
- SNHG20 (small nucleolar RNA host gene 20)
- SNTB2 (syntrophin beta 2)
- SOX11 (SRY-box transcription factor 11)
- SPAG7 (sperm associated antigen 7)
- STX1A (syntaxin 1A)
- TANC2 (tetratricopeptide repeat, ankyrin repeat and coiled-coil containing 2)
- TMEM230 (transmembrane protein 230)
- TMT1A (thiol methyltransferase 1A)
- TOP2A (DNA topoisomerase II alpha)
- UBE3C (ubiquitin protein ligase E3C)
- XBP1 (X-box binding protein 1)
